Organism: Homo sapiens
Source: CM4AI KOLF21J CRISPRi Gene Perturbation Atlas, Harmonizome

Up-regulated genes (216):
DPP3 KRT17 HSPA14 SCNN1D CACNG2 UBA7 CTSW TRIM63 OTP OR5P3 MRC1 HHEX IFNE RRM2 POLR1H PLA2G5 PTPRU EBI3 SPNS3 DPH1 TBC1D28 KHDC1L NPIPB8 AHSG FGF22
CERKL MAP4K4 TMEM132C HDDC2 NOX3 ELAVL4 TRADD DLL4 CALHM5 CTRC TAFA3 ERMAP CALML6 CDK13 DECR1 ADGRA1 KMT2A MYF5 CCNH KLHL13 SIRPD ZNF430 MS4A18 FATE1 KCNA4
TSPAN19 PCDHB6 TEX48 NNMT SLC12A3 CIST1 AFP DEFA5 EPG5 C1orf141 TEX38 EPHA5 MUC1 TM4SF1 PCDHA6 PRR12 SLITRK6 PCDHA2 CTNNBIP1 CAMP RGCC SPATA4 AKR1B10 CRABP1 YWHAG
CACNG1 DDR1 HSD11B1L FEZF1 APOL6 DMAP1 EFCAB9 COPS4 NDST4 TAT USP17L2 C8G HPX OTUD6A RABGEF1 ZMYND10 PRR36 FAM237B NOTCH1 PDGFRA LCN1 CHRM4 BSPH1 CHRNA6 CNFN
ANGPTL6 CAMTA2 MEIG1 ERVV-2 NRGN CHCHD2 PRTN3 STEAP2 RXFP2 ADAM12 SSRP1 SLC15A5 HLF LORICRIN EGR2 LRRC14B DNPH1 TSGA13 FAM3B FOXA1 OXER1 SLCO2B1 CATSPERZ CHRNA1 LCN15
FOXR1 C16orf78 S100P BLCAP LRRD1 LPAR4 CDKN2A DGAT1 FGL2 PTPRH SMPD1 BPIFB4 TIGD7 ADRA1B CYP4F12 SMIM17 PPP1R27 POLR2C CATIP AQP1 LRRC52 MAGEC3 KCNK16 CLIP4 DEPDC4
ADAM29 MS4A6E SNX12 SHISA7 LOC124903233 OR2H2 TGFB2 SFTPC CD300A FNDC1 ZNF669 HSF4 PLA2G15 UCN TMEM212 MINAR2 CD160 TPSD1 CIMAP1B PSORS1C1 TRAF3IP3 MS4A3 RS1 MS4A13 FRAS1
SLC7A13 BTNL9 SPI1 PAX6 GUCY2F TTC31 PLAAT5 TCF21 CCDC187 CNDP1 ADRA2C C2CD4B NOG SUSD5 GNA15 HMBS MUC15 GLT6D1 GSC PDRG1 ACOT4 UTF1 SLFN12L SERPINB3 OR7C1
AVPR2 CARD16 FAM187B SYT5 STAT4 NUCKS1 TSPAN31 SLAMF1 CAPN14 PMP2 SLC19A3 TNFRSF6B GALR2 SLC35G6 LAMB4 PALS2

Silenced gene: LTBP3
